Organism: Homo sapiens
Source: Harmonizome dataset LINCS L1000 CMAP CRISPR Knockout Consensus Signatures
Set type: gene perturbation
Association: gene-gene associations by differential expression of gene A following perturbation of gene B
Measurement: gene expression by L1000 assay

Increased expression (250):
TFPI2, SYNGR3, COL9A2, PENK, PROM1, NIBAN1, DLK1, EFNB2, APOD, TSPYL5, AGR2, SPOCK1, PCDH9, CYP1B1, GNA11, PEG10, NBPF10, MTCL1, LTBP2, SRPX, PRUNE2, RNF167, AKAP8L, BRD4, COL4A5,
TNFRSF10B, COL9A3, STC2, LAMB1, TRPM4, COCH, PRKCA, SPATA20, PTP4A3, SCG5, ACTA1, PRAME, PLEKHA5, NPY, NEFH, ANKRD11, SLC3A1, CXCL5, AZGP1, RELB, DEGS1, PRKCZ, TAPBP, KDM5A, PLEKHB1,
CLGN, KLHL21, ITGAV, LARP6, CLIP2, SMTN, AMIGO2, MAGED1, VEGFA, PDPK1, PTK2B, SIRT3, JUNB, DDX42, WASL, NOTCH2NLA, SEMA3C, HERC6, CLCN4, UBR4, SIDT2, SAMD4A, KLHL41, MFAP3L, COBL,
ACADVL, IPO13, RRBP1, NAV2, CKM, CKAP4, MAP9, ZSWIM8, RORA, CTSD, BAD, BIN1, TATDN2, SYNE1, MAPKBP1, HIP1R, NKX3-1, CAPRIN2, TLE4, PDGFC, MYBL1, PLOD2, NKX2-2, COQ8A, MAP1B,
HMGA1, DGKZ, GPRC5B, STC1, CHI3L2, NRCAM, XIC, PIEZO1, LONP1, KRAS, ADCY1, ATF5, ZIC1, TIMM22, TUBB2B, AGRN, EIF5B, SOBP, CEBPB, TNNC2, ESF1, GABBR1, PMEPA1, GSDME, MX1,
ZMIZ1, FLRT3, ENTPD4, PFKP, PKD1P1, SNX7, NDRG1, USP47, KCNMA1, TM9SF3, SMG7, TNIK, JAG1, PLD3, PFKL, KLF11, QPCT, ANK2, TUBB2A, SPON2, CSPP1, MAF, COL2A1, SYNM, EEF1A2,
DMPK, IGFBP5, IGFBP6, TBX3, MYBPC1, MICAL1, CLCN7, PBXIP1, BRD2, NCOR2, ZBTB10, MED13L, ABCA5, MYH9, KLHL24, PRKRIP1, RAMP1, BASP1, GREB1, TFF1, TIMP1, PPP1R9A, MGLL, ARHGAP22, IFI6,
CDCP1, ENO2, ASNS, COL6A2, CROCCP2, SMARCA2, PTHLH, MACF1, PLCB3, GARS1, MAZ, CHFR, SMURF2, LOXL2, MPRIP, GOLGA8A, DDAH1, TUFT1, NEAT1, KCNJ16, SVIL, SEMA4C, IGF2BP3, COLGALT2, ELF4,
BMP2, NPIPA1, NRXN3, OS9, PAEP, GRWD1, CHD8, ISG15, BCR, TNFAIP3, KAT2B, NLGN1, PRKCSH, PPM1H, RTN2, TTC3, PDE4DIP, CALB1, PCP4, GLG1, MAST2, PTPRD, SFXN3, ARID4B, TBL1X,
KLK2, MYL1, ITGA3, NMNAT2, LPGAT1, KBTBD11, PLCB1, TXLNA, KCND3, PKM, ULK1, EIF2AK3, VCL, IRS1, KDM3A, NISCH, TSPAN5, PPP1R1A, ANKRD36, GLS, TKTL1, CCDC88A, ADO, IRS2, DNMBP

Decreased expression (249):
ZDHHC6, LGALS13, S100A9, CXCL14, S100A2, RGCC, CXADR, CRABP2, FABP4, ADH1B, CYTIP, S100A7, S100A8, PCLAF, SLPI, CEACAM5, ABLIM1, LY6D, HOPX, CA2, CEACAM6, SPRR3, TFDP1, GSTO1, CLEC2B,
SAMSN1, ADIRF, TXN, CYB5A, ASPN, POLE2, HSD17B6, TNFSF10, NCK1, COMMD10, RARRES2, ANOS1, CSTA, PI3, LXN, STOM, EMP1, SPRR1B, PSMD10, CRYZ, CTNND1, BTG3, AQP3, SPRR1A, CD48,
HBB, SERPINB4, EVI2A, DSG3, GAPDH, OIP5, CD14, CD93, SERPINB3, LY86, CD55, PRDX3, HACD3, KRT13, PCNA, APOC1, CD53, ACTA2, JPT1, SPRR2B, AKR1C3, CEACAM7, ID2, DYNLT1, SELENOT,
NPM1, HPGD, CLCA4, CD52, RGS5, RUVBL1, SRSF1, CLDND1, GREM1, KRT6A, SERPINB5, YIPF5, NAT1, MAT2B, TMEM126B, MS4A4A, RBM3, HSBP1, C3, LSM1, C7, LCP1, ETS2, SPINK5, MDFIC,
EAPP, RHOH, RHOA, LEPROTL1, TMEM230, GIMAP6, PEX2, CASP1, CFH, MXI1, MRPL42, B3GNT2, PDCD10, NHERF1, NDUFB6, MPZL2, CRK, DHRS9, DCK, PSMA1, SPRY1, CD36, GEMIN2, CEACAM1, STON1,
MALL, PSMB3, GIMAP4, SPARCL1, BCCIP, PLPBP, CLIC5, MRPL13, CASP10, SERPINB1, KRT5, CFI, ASF1A, SERPINB9, GLRX3, MRPL18, NUSAP1, DUSP11, PEX3, GPRC5A, TMEM176B, CXCL12, TFRC, HSPE1, FDX1,
RPA3, SCEL, MRPL22, TMEM204, PBK, MED6, MPHOSPH6, SGK1, MRPS28, RIDA, RBBP4, TPM4, GAS1, ACOT13, VSIG4, EVL, CTSS, ME2, THBD, TXNL1, RHCG, GINS2, SLC35A5, PTTG1, MMP11,
PSMA6, DCPH1, IVNS1ABP, RGS1, EIF4A3, ALDH3A2, MRPL39, MECOM, GSTA4, TMPO, SLC39A8, TIMP3, ATG5, NUP37, SLCO2A1, MARCHF5, DFFA, FGFBP1, DCTN6, ATP5F1C, RBX1, CHP1, GNAI3, HBP1, SIVA1,
EIF2S3, ACSL5, CRLF3, TRIP13, ALG5, CCNB1, FCGR2A, GTF2B, KRT6B, C1QB, TXNDC9, HPRT1, SEC14L1, TMPRSS4, TMEM14A, KRT16, MTERF3, RAB11FIP1, GTF2A2, ALDH3A1, SLC16A1, GPR65, MFAP5, CCT5, LPXN,
RNFT1, MNAT1, COL10A1, PSMA3, ALDOA, RCN2, PIR, IFRD2, MSH2, PSCA, EGLN3, PTGIS, GCH1, CES1, DCTN4, SAR1B, CENPX, ATP6V1A, ASF1B, OSGEPL1, LAMP5, PSMA2, TMOD3, RAB32

Gene set: ZHX2
zinc fingers and homeoboxes 2. The members of the zinc fingers and homeoboxes gene family are nuclear homodimeric transcriptional repressors that interact with the A subunit of nuclear factor-Y (NF-YA) and contain two C2H2-type zinc fingers and five homeobox DNA-binding domains. This gene encodes member 2 of this gene family. In addition to forming homodimers, this protein heterodimerizes with member 1 of the zinc fingers and homeoboxes family. [provided by RefSeq, Jul 2008] (NCBI Entrez Gene Database, 22882)
Link: https://ncbi.nlm.nih.gov/gene/22882
